ACACB
Homo sapiens, Enrichr library LINCS L1000 CRISPR KO Consensus Sigs

Set type: genes differentially expressed after knockdown, knockout, mutation or overexpression of the named gene
Resource: https://maayanlab.cloud/sigcom-lincs/#/Download

Up-regulated or higher (246):
A2M, ABCD3, ACADM, ADAMDEC1, ADARB1, ADGRG6, ADORA2B, AKR7A2, ALDH3A2, ALDH4A1, ANP32A, ANP32E, AQP1, AQP3, ARNT2, ASF1B, ASPM, BEX1, BEX3, BIRC5, BMI1, BNIP3, C1QA, C1QB, CA2,
CALR, CASP7, CCNF, CD164, CD36, CD40, CDC25B, CDC7, CDCA3, CDCA4, CDH19, CDH2, CDKN2C, CEBPA, CENPB, CENPE, CGA, CIT, CLEC2B, CNN3, COL18A1, COPS7A, CSK, CTBP1, CXCL14,
CXCL6, CXCL9, DCXR, DDX46, DEK, DHFR, DIO2, DIRAS3, DLD, DMD, DNAJA3, DOCK4, DPYD, DSC3, DUT, E2F8, EDNRB, EIF4G1, ELP1, FADS1, FADS2, FANCG, FASN, FBXO11, FGFR3,
FOXF1, FOXM1, FSTL1, GAL, GAS1, GATM, GBE1, GBP1, GIMAP5, GIPC2, GK, GLTP, GLYR1, GSAP, GSTA1, GUCY1B1, HDAC1, HELLS, HEY1, HIBCH, HMG20B, HMGB1, HOPX, HOXA5, HOXC10,
HOXC6, HS2ST1, HS3ST1, HSD17B6, HSPB1, ICMT, IDH2, IGFBP2, IMPA2, ISL1, KCNJ15, KIF14, KIF15, KIF18B, KIF20A, KRT1, KRT10, KRT17, KRT2, KRT5, KRT6A, KRT6B, LAMA4, LAMC1, LAMP5,
LIG1, LMNB1, LPL, LUC7L3, MAP7, MAPKAPK2, MARK1, MBL2, MCF2L, MCM3, MCTP2, MELK, MEX3D, MKNK1, MMP1, MMRN1, MPHOSPH9, MPZL2, MSX1, MT1E, MT1F, MTA1, MTHFD1, NCAPG2, NETO2,
NID1, NNMT, NPTX2, NUCKS1, NUP160, OIP5, OLFM1, P4HB, PAFAH1B1, PAXBP1, PBX1, PCK1, PCSK1, PDGFA, PDGFD, PHB2, PLCB3, PLIN2, PLK1, PLS3, PMP22, POLE2, PPP2R2B, PRC1, PRDX2,
PRF1, PRKD3, PRKDC, PTCH1, PTMS, PTPRZ1, RAD23A, RAD51AP1, RAPGEF5, RCN2, RDX, RGS13, RNGTT, RPA1, RXRA, S100A2, SCG2, SCGN, SDC2, SDC3, SEC14L1, SELENOP, SERPINB3, SERPINB4, SERPIND1,
SERPING1, SFN, SHMT1, SKP2, SLC29A1, SLC2A4RG, SLC37A4, SLC39A8, SLC47A1, SLC6A8, SLCO4A1, SNX10, SPC25, SPEN, SPINK5, SPRR1A, SPRR1B, SREBF1, SRRM1, SRSF1, SRSF4, SUB1, SUV39H1, TAF5, TFAP2C,
TFDP1, TFPI, TIMELESS, TMEM109, TMEM158, TMEM176B, TMEM45A, TMX1, TNC, TOP2A, TPI1, TSPAN12, TXLNA, UGT2B17, UNC13B, UNG, VCAM1, WDTC1, WEE1, ZNF512B, ZNF750

Down-regulated or lower (244):
ATF3, THBS3, RHOBTB1, ELN, GATA6, HERC6, LTBP2, PALLD, AZGP1, BIRC3, ISG20, S100A10, COX7A1, DHRS7, RPS27L, NEU1, DSP, TSPAN8, ALOX5AP, ANXA11, PSMB9, MYOF, NRBF2, SLC3A2, CHAC1,
ECM1, CEBPG, TNIP1, LXN, MFAP5, CRYAB, IGLL1, SQSTM1, SH3TC1, HMOX1, CES1, DEPTOR, S100P, COL14A1, CEMIP, TP53I3, PMAIP1, GPRC5A, CYBA, GPX2, CD86, ASS1, MX1, AREG, BEX4,
YPEL5, TNNC1, DHRS2, PDZK1IP1, TNFAIP3, CAPG, RABAC1, CLEC11A, TMBIM1, LAMB3, SLC7A11, CDH1, ZKSCAN1, HDAC9, NFKB2, ZBED2, UBE2L6, KLK11, TAX1BP3, PTHLH, ZMAT3, ARPC1B, CEBPB, BHLHE41, SOX4,
SAMD9, NCF2, TGIF1, POLD4, CYBB, BIK, KLK10, SEMA3C, GABARAPL1, INHBA, INPP4B, SERINC5, DEFB1, VCAN, MOSPD1, LGALS3BP, MYRF, TSPO, ODC1, BUD31, IFI27, THBS2, MICAL1, LIF, TM4SF1,
CLTB, CDKN1A, HSPH1, EPCAM, GDF15, S100A11, ISLR, IRF9, CHIC2, MBOAT7, ANXA4, OPTN, CSRP2, FMOD, JAK1, ACTA2, RELB, SPINT1, KDM5D, KRT19, HSPA1A, PHLDA3, SPINK1, BMP4, DCN,
PLAAT4, UPP1, SORT1, TNFAIP8, ERAP2, LGALS3, CXCL8, ADO, TFDP2, P4HA2, TENT5A, PHLDA1, UBFD1, SPR, IL2RG, RNF7, CORO1A, GAS6, DDIT3, AKAP12, STC2, DDIT4, NUDT9, PRELP, ATP6V1G1,
DACT1, TIPARP, PLAAT3, LTF, ASNS, CYP1B1, COPG1, IFIH1, NUDT4, PTPRK, GSTP1, SRPX, MICAL2, FIS1, RGS10, FBLN1, EGR2, PHLDA2, AP2B1, PLBD1, IFIT1, IFIT3, ELF3, ZNHIT1, MME,
DPEP1, IFIT5, GSDME, CFB, ISG15, CLDN7, TSPAN1, AGR2, HERPUD1, OGN, ZFPM2, SLC7A7, FXYD3, MZB1, SSPN, SLPI, BTG2, ANXA1, SH3YL1, IFI6, DPYSL2, IER5, RPS4Y1, GADD45A, SEMA3B,
TMC5, ADD3, ITGAM, FTH1, IGFBP6, LAMC2, STEAP1, AOC1, CALB1, HSPA6, PSEN1, WDR45, SLC39A4, CCL20, EIF1AY, TPD52L1, PLK2, TFPI2, NT5E, TRIM22, CEACAM6, PPP1R15A, SAT1, LCN2, SCG5,
RAB11FIP1, MAP1LC3B, SLC1A1, GALNT3, ACOT7, ADA2, EYA2, SULT1C2, LBH, RIPK2, STK39, PSAP, ANXA3, MVP, SFRP4, VAMP8, G0S2, DNAJB1, MDK
